Gene list: CPC013 ASC 24H-BRD-K06623064-10.0
Species: Homo sapiens
Database: Enrichr library LINCS L1000 Chem Pert
Set type: genes differentially expressed after treatment with a drug or compound
Resource: https://clue.io/

Up-regulated or higher (20):
- DTNA (dystrobrevin alpha)
- CREBBP (CREB binding lysine acetyltransferase)
- CADM4 (cell adhesion molecule 4)
- H2BC8 (H2B clustered histone 8)
- AK2 (adenylate kinase 2)
- LPAR2 (lysophosphatidic acid receptor 2)
- KPNB1 (karyopherin subunit beta 1)
- CLN5 (CLN5 lysosomal BMP synthase)
- MAPK13 (mitogen-activated protein kinase 13)
- HAVCR1 (hepatitis A virus cellular receptor 1)
- ADRA1A (adrenoceptor alpha 1A)
- HUS1 (HUS1 checkpoint clamp component)
- MARS1 (methionyl-tRNA synthetase 1)
- NFKBIB (NFKB inhibitor beta)
- ANXA2P1 (annexin A2 pseudogene 1)
- MLEC (malectin)
- AKAP13 (A-kinase anchoring protein 13)
- TANK (TRAF family member associated NFKB activator)
- IFNAR1 (interferon alpha and beta receptor subunit 1)
- PRDX3 (peroxiredoxin 3)

Down-regulated or lower (27):
ABCA5, ABCA6, ACTB, AKR1C1, ARTN, CCL5, CDH2, CEP83, CIB2, CLDN7, CPS1, CRYGC, DUSP3, EHMT1, ESRRA, GP2, GRN, HTR2C, IGFBP1, MYL9, NALF2, NUP62, PIK3CA, TGFBR2, TIMM17B,
ZNF862, ZNF91
